# Genes Up-Regulated In Myotonic Dystrophy 1 And 2 Markers In Human Skeletal Muscle E-D-7014

Organism: Homo sapiens
Source: Enrichr library HDSigDB Human 2021
Set type: gene signatures collected for Huntington's disease research
Resource: https://www.hdinhd.org/

Genes (66):
ABHD14B ACER3 ADCY1 AR ARHGEF4 ASXL1 ATRX BOD1L1 CALM3 CAVIN1 CDC42BPA CHD3 CHD9 CIMIP2B CNBP CPNE2 CTSB CWF19L2 DNAJB2 EEA1 EGF EIF5B EML5 EMP2 FBXL3
FHOD1 GAK KCNJ12 KCNJ18 KHSRP KMT2E LATS2 MALAT1 MID1 MSRB2 MTHFD1 MYO1C NEK1 NFIC NIPBL NPR1 PLIN4 PMP22 PPP2R1B PRRC2C PRXL2A RAB33B RBMX SECISBP2L SERPINB9
SESTD1 SIK2 SKI SLFN5 SMCHD1 SON STT3B SUPT20H SYNPO TFE3 TLN1 UBE2I USP34 VPS13B ZBTB4 ZNF503
